Organism: Mus musculus
Source: BioGRID ORCS
Library: mTKO (mouseTKO) (CRISPRn, knockout, Cas9)
Format: Pool, positive and negative selection
Genes scored: 19050
Analysis: DrugZ
Hit criterion: Score.3 (FDR) < 0.05 OR Score.5 (FDR) < 0.05
Study: Lawson KA (2020), PMID 32968282

Hits (214):
Atg7, Traf2, Ikbkb, Atg10, Atg9a, Atg12, Atg3, Tbk1, Tnfaip3, Rela, Ei24, Atg101, Ikbkg, Ptbp1, Rnf31, Atg5, Txndc17, Ripk1, Raver1, Rb1cc1, Wipi2, Tab2, Atg14, Atg2a, Vps37a,
Fadd, Atg13, Rbck1, Cflar, Keap1, Fbxw11, Epg5, Mtrr, Traf6, Tfrc, Spring1, Nrbf2, Cebpb, Sharpin, Kdm8, Fech, Wbp11, Mecr, Tax1bp1, Slc7a6, Mettl14, Ldha, Nae1, Pik3c3, Chmp6,
Kif14, Elavl1, Sephs2, Traf3, Kansl1, Cpox, Ube2n, Casp8, Sdhb, Ccnf, Tab1, Cog7, Tomm7, Mbtps1, Txnrd1, Tial1, Smc6, Taok2, Gsk3b, Paxip1, Clasp2, Exoc3, Lcmt1, Pcbp1, Cul3,
Sec22b, Nubp2, Nop58, Orc1, Ints1, Rps28, Dhx36, Cstf2, Tnip1, Mcrs1, Nars2, Men1, Sp140l2, Srbd1, Bltp1, Scap, Uros, Eno1, Leng8, Smarca5, Hmbs, Ube3d, Mia2, Vps33a, Helq,
Cenpw, Usp8, Bahd1, Plrg1, Lrrc72, Eif4e2, Pwp1, Chuk, Ppme1, Slc16a1, Ggps1, Parl, Ddx39b, Hcfc1, Ndrg3, Rad1, Aamp, Cic, Nfrkb, Hnrnpl, Wdr83, Osbp, Trib3, Srebf2, Med12,
Stoml2, Mrps9, Ints2, Mtfr1, Tmx2, Ipo13, Ice1, Uqcr10, Trappc11, Spop, Fam227b, Azi2, Actl7b, Syne2, Ankrd49, Wbp4, Mtmr6, Slc2a1, Ctcf, Saysd1, Slc2a13, Cbx2, Trappc1, Lmod3, Aars2,
Stard7, Cmtr2, Rad50, Uba6, Ntsr2, Vps25, Gcn1, Man1a2, Cd276, Dock7, Ggt6, Mcur1, Vps4b, Vps13a, Atf7ip, Gfpt1, Hook3, Nuf2, Tbc1d10a, Cand1, Prpf39, Mrpl37, Slc25a28, Rpa1, Eed,
Naa25, Gpi1, Becn1, Rabif, Med13, Cmas, Ret, Cdip1, Cirsr, Cdc27, Mettl2, Gmnn, Glmn, Taf13, Klf16, Ddb1, Vmn1r223, Rap1gds1, Parn, Mesd, Ntan1, Pax8, Stt3b, Lyst, Tcte2,
Gtf2a2, Itgb1, Supv3l1, Wwtr1, Nudt7, Zfp407, Plekhg5, Fndc3b, Haus6, Fkbp1a, Itgav, Pgap2, Umps, Krr1

Screen: Response to TNF in RenCa, TNF‐α 10.0 ng/mL
Genes with a positive Z-score confer increased proliferation in response to TNF upon KO, genes with a negative Z-score confer reduced proliferation in response to TNF upon KO
Cells: RenCa (Mouse kidney carcinoma cell)
Setup: Cytokine exposure, 24 Days, TNF‐α 10.0 ng/mL
Phenotype: cell proliferation
